# Uncovers Synergistic Lupus Nephritis GSE153021 5

Organism: Mus musculus
Source: Enrichr library RNAseq Automatic GEO Signatures Mouse
Set type: genes differentially expressed between conditions of a GEO RNA-seq study

Up-regulated or higher (250):
Trdn, Gsta5, Xpnpep3, Cnnm4, Ankmy2, Ints10, Wwp1, Xylt1, Naaladl1, Fam120c, Nt5dc1, Tmem120a, Pcdh17, Gabrb3, Cpt1a, B3galnt1, Arhgap42, Rad51d, Cyp4a14, Gm8675, Akr1c21, Wfdc16, Slc22a23, Nudt7, Gtf3c3,
Pnpt1, Dgkb, Adsl, Pgam1-ps2, Plcb1, Cpne4, Parp1, Insc, Zfp955b, Pard3, Cops2, Abcd3, Fam20c, Mmachc, Eeig2, Mogat1, Vipr1, Me1, Lztfl1, Depdc7, Acaa1a, Prlr, Wdr72, Mapre2, Slc22a30,
Ate1, Pitpnc1, Dpp8, Umps, Cndp1, Idi1-ps1, Fbxo40, Galnt3, Lrrc8b, Scoc, Gm14584, Exd2, Lipa, Ireb2, Zswim5, Pde6a, Acot1, Tmem184c, Slc22a4, Glo1-ps, Phospho1, Nomo1, Arhgap6, Shf, Dio1,
Thbs4, Ptges3-ps, Vnn1, Hspa12a, Ces1f, Odc1, Gm15645, Dglucy, Zfp799, Srd5a2, Sms, Ncam2, Tmem178, Rps23rg1, Ece1, Kansl2-ps, Slc16a13, Copg2, Ankrd65, Gm13378, Alb, Acp1, Adh1, Lin7a, Ide,
Chn2, Nat8f2, Trim7, Spc25, Hook1, Aldh1a1, Gm4791, Supv3l1, Hdc, Slc10a1, Map2k6, Cyp4a31, F5, Esrrg, Adgrg4, Siae, Arap2, Nqo2, Tcea1-ps1, Slc9a2, Mid2, Gsta1, Elovl2, Ugt2b34, Astn1,
Slc25a21, Ston2, Ace2, Gnl3l, Por, Pdss2, Pwwp3b, Cse1l, Paqr7, B3galt5, Sel1l3, Afg3l1, Gopc, 5730455P16Rik, Gm28539, Entpd4b, Bhlhe40, Mreg, Pam16l, Akr1c18, Aldh1a7, Fancd2os, Gamt, Mindy3, Gm7993,
Gm5537, Igsf11, Zfp871, Csrp2, Ces1d, Pals1, Bnc2, Vdr, Stxbp5l, Enpp6, Zfp419, Wdr18, Pdgfc, Rars2, Gm6741, Ubxn2b, Gid4, Trabd2b, Ttc8, Gm4076, Hmgcs2, Dlg2, Tbc1d19, Srl, Tmlhe,
Zfyve9, Bcl2l13, Esm1, Atp6v0e2, Ces1e, Slc22a2, Clic6, Bend5, Greb1l, Armh4, Trpc4, Fbxo8, Ldlrad4, Slc22a28, Rb1, Rcn2, St8sia6, D630023F18Rik, RP23-414I24.11, Cckar, Plk5, Mmp13, Cux1, Acaa1b, Ces2g,
Slc25a20, Fktn, Entpd4, Atrnl1, Alg10, Golm2, Wdr36, Chd3, Sms-ps, Chid1, Sema5b, Pik3c2g, Gm10123, Cpb2, Cstf2, Gm15387, Nudt11, Gsta2, Gspt1, Ahcyl2, Tm4sf4, Slc9d1, Plscr4, Tusc3, Tmigd1,
Gm13835, Klf12, Nr3c1, Zyg11b, Dars1, Gpt2, Lamc3, Prkca, Scfd2, Trpv4, Mmgt1, H2ac19, Tmtc4, Slc16a2, Ugt1a7c, Ephx2, Plek2, Gm7293, Slc67a2, Ube3c, Slc22a26, Sbk1, Mttp, Nox4, Abcb7

Down-regulated or lower (250):
Cd5l, Igsf6, Clec4e, Serpina3m, Parp10, Tasl2, Gvin2, C3ar1, Cd244a, Plekho2, Gpr35, H2-T11-ps, Adamtsl1, Itgb2, Evi2b, Emilin2, Ccl28, Kcnk13, C1ra, Cd180, B2m, Sla, Lyz2, Unc93b1, Ms4a6b,
Fxyd5, 6820431F20Rik, Tlr9, RP24-176A1.3, Igkv4-74, Irgm2, Pira2, Serping1, Miga1, Map3k8, Igkv4-57-1, Cd200r4, H2-Q4, Bcl2a1b, C5ar1, Pik3cd, Cyp1b1, Slc37a2, Apbb1ip, Mmp19, Tgfbi, Acod1, Gm5150, P2ry13, Pigr,
Mpeg1, Lfng, Cybb, Lrp1, Pilrb2, Apobr, Pdcd1lg2, Ezh1, Clec4d, Stab1, Cd84, Vsir, Gpr65, H2-T22, Csf2rb2, Pla2g7, Alox5ap, Gm10154, Ccl9, Parp9, Lyl1, Fpr2, Hcls1, Gm6483, Dkk3,
Pim1, Ms4a7, Clec2d, Sirpb1a, C1qc, Lrrc25, Fyb1, Nckap1l, Spn, Psmb10, Slamf7, Pitpnm1, Evi2a, Clec12a, Tifab, Clec4a2, Il18bp, Tnfsf13b, Serpina10, Ctss, Cd300c2, Ptprc, H2-Q6, Cd74, Ccdc88b,
Mrc1, Pik3ap1, Ms4a6c, Tmem140, Plek, AC133103.1, Adgre1, Fcgr3, Igkv1-117, H2-D1, Cd300lf, Cd53, Igtp, H2-DMb2, H2-Ab1, Psmb8, Siglec1, C1qb, Arhgap19, Ggta1, Lilrb4a, Havcr2, H2-DMb1, Rassf4, Tgtp2,
Ly9, Igkc, Gm8741, Sycp1, Itgam, Serpina3h, Ptafr, Irf1, Laptm5, Bin2, H2-DMa, H2-Aa, Cd48, Igkv6-17, Cyth4, Pirb, Lcp1, H2-K2, Il6ra, Dcn, Cd72, Fpr1, Ccr5, Lilra5, Tlr13,
Lair1, Erap1, Csf2rb, Gzmk, Gm28437, Fcer1g, H2-Eb1, C4b, Hck, Csf3r, Igkv19-93, Evi2, Vav1, Abi3, Ciita, Treml4, Apobec1, Nmi, Stat1, Ms4a6d, Steap4, Pira2-ps1, Slc11a1, Irgm1, Card11,
Sema7a, Tgtp1, H2-T23, Chi3l1, Gm42715, Arhgap25, Cd22, Tap1, Pou2f2, Il1b, Trf, Cd37, Tnfaip8l3, H2-Q7, Clec4a1, Gbp6, Apoc2, C1rb, Pros1, GM14548, Ankrd44, H2-Q2, Gbp2, Tlr8, AB124611,
H2-K1, Tap2, Otulinl, Lpcat2, Xdh, Ctsc, Dock2, Ms4a4c, St3gal1, Tapbpl, Gm43802, Nfam1, Saa3, Tnfrsf1b, Milr1, Serpina3i, Irak3, Ncf2, Naip6, Sirpb1b, Psme2, Tlr7, Lgals3bp, H2-Ea, F10,
Zfp949, Pik3r5, Gngt2, Fcgr1, Adamdec1, Psme1, Nlrc5, Marco, Lilrb4b, Wfdc17, Cd86, Itga4, Adcy7, Cd300ld3, Tapbp, C1qa, Clec4a3, Gm21092, Arhgap30, Iigp1, Spi1, Abcg1, Myo1f, Rassf2, H2-Q1

Study: GSE153021
